# Bone Size Height Fractures GSE128641 1

Organism: Homo sapiens
Source: Enrichr library RNAseq Automatic GEO Signatures Human
Set type: genes differentially expressed between conditions of a GEO RNA-seq study

Up-regulated or higher (250):
ABCA1, ABCF3, ABHD16A, AC104057.1, ACTA2, ACVR1, ADM2, AGO4, AKAP10, AKAP5, ANKRD33B, ANKRD54, ANLN, ANO1, AP5Z1, ARHGAP24, ARHGEF40, ARMC8, ATG14, ATL3, BAIAP3, BCL11B, BCL7B, BFSP1, BICDL1,
BLNK, BMERB1, BMPR1B, BMS1P2, BTG3, C2orf69, C8orf48, CABYR, CARD10, CDAN1, CDKL5, CENPBD1P, CEP131, CEP85L, CHAC1, CHKB, CMTR2, CPEB2, CROT, CSNK1G1, CTD-3105H18.14, CYP1B1, DDB2, DDC, DDX60,
DNAAF6, DNAI3, DNAJB5, DNAJC28, DRAXIN, E2F1, E2F3, EIF5A2, EPDR1, EPHB6, ERCC6L2, ESPNL, ETV1, ETV5, F5, FAM167A, FAM193A, FBXO28, FBXW7, FDXR, FGD5, FGF8, FHIP2A, FIGNL1, FLT3,
FNDC5, FOXQ1, FRMD6, FRS2, FZD6, GDF15, GDNF, GMEB1, GPR61, GRM2, GRM8, GSPT2, HCN4, HELZ2, HEMK2, IGF2, IL10RA, IL1R1, INKA2, INPP5B, INPP5D, INPP5J, IRX4, JDP2, KAT2B,
KIF24, KLF10, KLHL3, LHX8, LIF, LRIF1, LRRC74BNL, MAP3K14, MBD2, MCM5, MDM2, METTL25, MIER3, MIGA1, MTMR9, NAPG, NCOA1, NECTIN4, NEFH, NFE2, NHLH2, NRBP1, NUBP1, ORMDL3, OXSM,
PCDH8, PDIK1L, PER2, PER3, PHACTR2, PHF1, PHF13, PHLDA3, PHLPP2, PHTF2, PIK3CB, PIK3R3, PIP4P1, PKHD1, PKMYT1, PLCL2, PLEKHA5, PLEKHG1, PLK3, PLXNA4, PMEPA1, POLH, PPP1R37, PRDM11, PRDM9,
PRICKLE2, PRKAA1, PRMT8, PRPF3, PTCHD4, RAB22A, RABGAP1, RAPGEF2, RASGEF1B, RBL1, RCOR3, RGL1, RHEBL1, RIMBP3C, RNF19A, RP11-15K19.2, RP11-611O2.3, RP13-512J5.1, RP5-850E9.3, RPA2, RPGR, RPS6KA5, RRM2B, RTL5, RUNX1T1,
SEMA3G, SESN1, SESN2, SH3RF1, SHC3, SHCBP1, SLC30A2, SLITRK1, SNRK, SP6, SPRY4, SPRYD3, ST6GALNAC6, STAM2, SULT4A1, SUN2, SUZ12, TACC1, TADA2A, TANC1, TBCEL, TBX3, TEF, TEX2, THSD4,
TIGAR, TIGD2, TLE4, TLK1, TMEM17, TMEM179, TONSL, TOPORS, TP53INP1, TRIM6-TRIM34, TRIM67, TRIM68, TRPS1, TRPV3, TVP23B, USP35, VAV3, VWFP1, WDR47, WTAP, XDH, XRCC1, ZBED6, ZBTB18, ZNF112,
ZNF180, ZNF181, ZNF222, ZNF25, ZNF267, ZNF3, ZNF335, ZNF367, ZNF385A, ZNF423, ZNF441, ZNF443, ZNF469, ZNF470, ZNF501, ZNF527, ZNF592, ZNF658, ZNF675, ZNF708, ZNF79, ZNF84, ZNF853, ZNF879, ZNRF2

Down-regulated or lower (250):
ABL1, ACSL1, ADAM17, AK2, AKAP11, ANKRD46, API5, ARHGAP8, ATP6V1A, B4GALT6, BACH1, BMPR2, BPNT2, C6orf120, C9orf72, CACNA2D1, CALM3, CAP1, CAPN7, CASC3, CCDC15, CCDC47, CCND3, CDC7, CDIPT,
CDK19, CDR2, CDYL, CELF2, CEMIP2, CHST11, COPG1, COPZ1, CREBL2, CTDSP2, DCDC2, DENND6A, DFFA, DICER1, DIPK1A, DPAGT1, DPY19L1, E2F5, ECE2, EIF3F, ELF4, ELMOD2, EPAS1, EPHA3, EPHA7,
EPS15, ERI2, ERLIN1, EXT1, FAM222B, FBXO27, FBXO8, FNDC3A, FUZ, GALNT7, GATA6, GCLC, GEMIN5, GLTP, GOLGA5, GTF2A1, HACL1, HADH, HAND1, HDAC3, HIPK1, HMGA2, HOXA1, HOXA7, HOXA9,
HOXB6, HOXB7, HOXB8, HOXC8, HOXD8, IDH1, IGF2BP1, IL10RB, INTS14, IPO8, IREB2, ITGA2, ITGAV, ITPRIPL2, KCNQ5, KCNS3, KCTD10, KDELR2, KHDC1, KIAA1191, KIF5B, LAMTOR5, LAPTM4B, LARGE2, LDOC1,
LHFPL2, LIN28B, LIX1L, LONP2, LPAR3, LPCAT3, LRIG3, LRP4, LRP5, MAPK3, MCCC2, MIEF1, MRPL34, MRPS7, MTMR12, NCS1, NDUFV3, NEK3, NR6A1, NRAS, NXPE3, OARD1, OSBPL11, PABPC4, PAK1,
PALD1, PANK2, PBX1, PCSK5, PCTP, PCYOX1L, PDCD4, PDE6D, PEMT, PEX19, PEX5, PFKFB3, PFN2, PHC2, PIK3C2B, PIP4K2A, PLAGL1, PLCH1, POLR3D, PPP1CC, PRAF2, PRUNE2, PSMB6, PSME4, PTDSS1,
PTPRG, PTTG1IP, QNG1, RAB10, RAB29, RAB31, RAD23B, RASSF3, RAVER2, RBSN, RCC2, RDH10, RDH11, RLIM, RNF103, ROCK1, RP5-862P8.2, RPAP1, RPP25L, RPS25, RTL8A, RTL8C, SAMM50, SARAF, SDCBP,
SEC14L1, SEC22C, SEPTIN2, SERINC5, SFXN1, SGPP1, SLC16A13, SLC25A13, SLC25A20, SLC27A2, SLC29A1, SLC49A4, SLC4A7, SLC9A6, SMC3, SMU1, SNAP91, SNTB2, SNX12, SNX17, SNX24, SNX4, SPTSSA, SRD5A1, SRP9,
SRP9P1, SSR1, STMP1, STUB1, SUDS3, SURF4, SUV39H1, TAF5L, TENT2, TGFBR3, THAP12, TIMM23, TMC7, TMED8, TMEM131L, TMEM140, TMEM144, TMEM168, TMEM181, TMEM243, TMEM245, TMEM38B, TMEM41A, TMX1, TPST2,
TRAP1, TRERF1, TRIM14, TRIM2, TRIM27, TRIM6, TRIM69, TRIQK, TRPC3, TSPAN12, TSPYL1, TTLL4, ULBP2, UROS, VAMP3, VDAC1, XPNPEP3, YIPF1, YIPF6, ZC3HAV1L, ZCCHC9, ZMYND11, ZNF385B, ZNF507, ZNF512

Study: GSE128641
